# GALT

Organism: Homo sapiens
Source: CM4AI KOLF21J CRISPRi Gene Perturbation Atlas, Harmonizome

Up-regulated genes (256):
UMODL1, KCNS1, TRPV6, MPL, SNX20, FOXR1, CFP, CREB1, APOC4, MUC17, POTEF, LIN28B, ADAT3, HBA1, NPAP1, POU2F3, EXOC3L1, GOLGA8T, ITGA8, AKR7A3, SOX7, NPIPB5, BTG4, PNMA5, CD300LF,
TSPAN8, LZTS1, NLRP6, C9, KCNK3, PRG4, CRAMP1, PRB4, NLRP9, SLC5A8, DCTN6, ST6GALNAC2, ADAMTSL5, TACR2, NPFF, GNLY, CEL, HNF1B, TMEM88, ARRB1, PTX3, KHDC1L, NAP1L5, DNAAF8, GYPB,
GJC2, CD79A, CSTA, KRTAP5-2, P2RY2, NEUROG3, PDILT, EIF2S3, BAAT, UBE2U, MLEC, LY86, CFAP299, ZNF860, NBEAL2, SLX1A, WNT3A, VN1R1, GP1BB, CTSW, MYADML2, PKP3, CCDC198, VWA7, FABP12,
SLC10A6, COL20A1, OR2AT4, TPH1, AKAIN1, PEX16, CLCNKA, FAM81B, SRMS, YY2, CPHXL2, CD38, PCDHA7, TG, CRYM, STARD3NL, SLC6A3, VASN, C1QTNF9, CYP4F8, NONO, CLIP4, PRAP1, ITIH2, GRK4,
LBX2, RPN2, C1QL4, SCIN, PERM1, BCHE, FAM107A, KLK7, ANKRD34A, PDF, PKN3, TRIM55, B4GALNT1, SPRR2E, BHLHA9, EREG, AMPD1, CTAG2, OR1C1, SEPTIN11, ADK, LRRC45, CFAP206, MC4R, ASB10,
S100A14, CCDC83, BDKRB1, PDZRN4, C2CD4A, LDHC, HPX, PHF6, LAMP5, CNNM3, CFAP107, OR12D2, PATE1, PTGER1, POPDC3, TBX1, MATCAP2, NUDT18, DAW1, ZNF750, COL2A1, MYO7B, RRM2, FOXP4, CCL5,
PODN, ASB2, GJB5, SIGLEC7, OR52E5, TEKTL1, TRIM49B, SLC38A3, SQOR, SSBP1, CHST5, DSPP, MUC13, HELZ2, THY1, MPIG6B, ST6GALNAC1, PRCP, FMN2, GBP6, TAS2R19, LRRC32, CLDN9, IL1RAPL2, TNFSF4,
TGM2, MAG, ANKRD22, SNTG1, COL17A1, AKR1B15, TBX5, ABCG8, ULBP3, MRPS18B, BRPF1, STRIT1, AIRE, SLC25A6, SFSWAP, SCGB3A1, NIM1K, INTS2, QRSL1, FAM186A, OVOL3, TNNI1, SLC34A2, NAT2, GK,
CDC34, TNFRSF18, PTPRC, STK39, APBB1IP, ADGRE3, ROBO4, RAB44, JAML, NBEA, ATP12A, ACSM1, PAX6, OR2A7, TACSTD2, SCHIP1, SIGLEC11, TMEM215, NYX, TRMU, CBLN3, PCDHA8, RGPD3, ITGAD, CAMK2A,
STRC, TAS2R10, TAF1C, MINAR2, ATXN7L2, CCAR2, PCDHGA7, SPMIP1, CEACAM20, USP48, NUP35, UTS2R, PLIN4, KCNK9, NWD1, KRT77, CYP2C19, PROZ, GPBAR1, CTIF, PLAAT4, TSSK4, IQSEC1, TSPAN32, TMIGD2,
SKAP1, CLEC4D, TAF7L, HIC1, KRTAP10-6, ZNF540
